# MI-1

Organism: Homo sapiens
Source: Harmonizome dataset LINCS L1000 CMAP Chemical Perturbation Consensus Signatures
Set type: small molecule perturbation
Association: gene-small molecule associations by differential expression of gene following small molecule perturbation
Measurement: gene expression by L1000 assay

Increased expression (1):
- CASP10 (caspase 10)

Decreased expression (1):
- SNAP25 (synaptosome associated protein 25)
